Gene set: NTSR1 knockdown 96h HT29
Species: Homo sapiens
Database: Enrichr library L1000 Kinase and GPCR Perturbations
Set type: genes differentially expressed after knockdown, knockout, mutation or overexpression of the named gene
Resource: https://clue.io/

Up-regulated or higher (300):
A4GALT A4GNT ACADS ACTR3 ADCK2 ADCY1 ADGRB2 AGPS AKT2 APBA2 APOC3 ARHGDIG ARL4D ARVCF ASIC3 ASMT ATF6 ATP1B2 ATP6V1D ATXN1 ATXN2 AVPR2 BCAT2 BET1L BMP7
C14ORF56 C8orf33 CAB39L CACNG3 CAMK2B CASK CBLB CCDC22 CCDC70 CCIN CCL1 CCR3 CD160 CDH22 CDKL5 CDKN2A-AS1 CDX2 CELSR3 CFAP410 CHD4 CHPF CHRNE CHRNG CHST5 CIDEA
CLDN9 COL10A1 COL11A2 COL9A1 COPE COX7C CRB1 CRHR2 CRTC1 CRY1 CYP27A1 CYP46A1 DARS2 DDN DENND2D DGKQ DHX16 DISC1 DKFZP434A062 DLX5 DNAH6 DPEP3 DPM3 DSTN DTX2
DUX4L8 DYNC1LI2 E4F1 EHMT2 EPB41 EPO FAH FAHD2A FAM215A FASLG FGA FGF22 FMO6P FN3K FOXN3 FOXO3 GABPB1-IT1 GDF11 GFI1B GGA1 GNRHR GPR161 GPR50 GPR68 GRM1
GRM4 GSAP GTF2H4 H2AC15 HECW1 HEMK1 HMGCL HNF4A HNRNPU HS6ST1 HTN3 IGBP1 IL17A IL18RAP IL19 INSRR IQSEC3 ISCU ITK JPH2 KATNB1 KCNA6 KCNQ2 KIAA0485 KIAA1614
KIAA1654 KIR3DL1 KLF13 KLF15 KRT33B KXD1 LCN1 LCT LHX2 LLPH LMF1 LOC100506571 LOC92249 LRFN3 LRRC14 LY6H LYRM4 LZTR1 MAPKBP1 MATK MCOLN3 MDM4 MED9 MFSD6 MGC2752
MKRN3 MMP27 MOCS3 MOS MOSPD3 MRPL58 MT3 MTMR12 MTRF1L MVD MYH6 N4BP1 NBR1 NBR2 NCLN NCR2 NDUFS4 NEUROG3 NHP2 NIPAL3 NMUR1 NPHP4 NR2C2 NSF OBSL1
OPCML OR1F2P OR2F2 OR2H2 OR5I1 OR6A2 OS9 OXCT1 P3H1 PABPN1 PAPPA2 PARP4 PCDH1 PCDH8 PDE1C PER1 PEX14 PILRB PKIG PLA2G6 POLL PRPS1 PRR3 PRSS23 PSD3
PSG1 PSMD4 PTCH2 PTGER3 PTGIR PTPRS RAB27A RAD52 RAI1 RASA3 RASGRF1 RBBP9 RDH8 RETREG1 RFX1 RIMS3 RNF13 RNF41 RPL6 RPS6KA6 RUSC2 RXYLT1 S100A5 SAMD4A SCRG1
SEC31B SH3GL3 SH3GLB2 SIK3 SIT1 SLC12A4 SLC22A17 SLC24A1 SLC25A30 SLC26A1 SLC26A10P SLC26A2 SLC6A4 SLC6A7 SLITRK2 SMARCD2 SMC6 SMIM2 SNX29P2 SPP1 SRF SRRM2 SRSF8 STAT5A STK38L
STX18 SYT12 TAF4 TBC1D29P TCF12 TF THAP3 TMCO6 TMEM115 TMEM120B TMEM259 TMEM45A TMEM8B TNFRSF13B TRAPPC9 TRAV8-3 TREX2 TSKS TUB TUBA8 TWF1 UBE2D3 UBTF UPK2 VAV1
VAX2 VPS45 VRK3 VRTN WDR48 WDR59 WDR82 WNT6 XYLT2 YIPF4 YJU2B YWHAH-AS1 YWHAQ ZBTB7B ZCCHC14 ZER1 ZFP36L2 ZKSCAN5 ZNF226 ZNF384 ZNF446 ZNF767P ZNF821 ZPR1P1 ZSCAN2

Down-regulated or lower (300):
EIF3J ASAP1-IT1 BRCA2 WDFY3 NT5DC3 FA2H HSPA8 MAGEC3 MATCAP2 CCDC30 PCNT SLC25A17 DAZAP2 DMAC2L EPHA1 ACKR5 ADCYAP1R1 GLYAT SAE1 SLC67A1-AS NBN SPTA1 THOC5 BTN2A3P PREX2
UBE2E1 CDX4 LSM5 KIF2C PAXBP1 CAPN10 NOCT POLR2D MT4 OR7A10 ACSL6 COX10 GPR18 LY6G5C PLEC CDC6 CNN1 PPIP5K2 RCOR1 BECN1 VBP1 KIF20B TLR1 PIMREG NDUFS3
ATOSB PELI2 OTUD4 PTPN1 GPR20 RPS12 TYRO3 THEM6 CCNJ RFC1 AFG2B KDM3B GGA2 IL12RB1 STRA6 RHBDD3 RIOX1 KIF13B BTC UBAC1 LMO7 TLX3 NUP160 DUSP3 GNAI3
PTGER4 PCMT1 TNK1 NRIP3 NAA16 SLC25A22 MST1L FHL5 OR2J2 API5 PHF2 MIS18A MAPK13 SOCS7 RAD9A RGS17 EBLN2 CACNB1 TUBA4B GTF3C5 GPR135 MDFIC TPSD1 NAA10 CTDSP1
GMPPB SLC15A2 NMNAT2 SMIM8 ABCA11P ADGRF1 ZNF3 AGR2 EDDM3B CDC42EP4 GRIK3 NPBWR2 GALK2 KRTAP1-3 TCFL5 ZNF764 SCAMP4 TEX13B LGALS13 REPS1 ARMCX4 CCDC33 ADIPOR1 CDC25C TRIM62
PCNX1 NEIL3 UFM1 ERCC6L CCZ1 GLE1 URB1 GPC4 SGMS1 PISD SIM2 APPBP2 GYS1 TUT1 CASR PUF60 PAPOLG CPSF6 AGFG1 PRMT1 ALKBH4 SLF2 PSMC3IP EPHB2 KANSL2
TEX10 MIS12 MAT2A TUBA4A METRN ARMC7 WNT1 MTNR1A TP53BP2 NPHP1 GAS2 CD40LG SNRNP27 PDZD7 PITPNB COX17 RASSF7 DOC2B H3C3 TRMT2B CCDC28A TOPBP1 HIC2 RPL21 CDC27
MED31 MIOS TMCO1 CSF1R UBE2B C11orf58 GDPD2 IPO9 RNF122 SH3TC2 HRC MAGEB1 EPHX3 CHD2 LOC100294145 SETD4 CNOT7 NSUN7 ADAMTSL4 TUBD1 TLL2 YME1L1 GRM8 ADORA3 BMP4
SMOX MARK2 KCTD17 CIAO1 MBOAT7 POLR3K SDHB SBNO1 MRPL41 RNF6 UBAP2 RPP38 LBR PHACTR4 ECHS1 THNSL1 PGAP4 APC2 ARPC1A MYL6 SLC67A2 DDX56 TSPAN7 SLC4A8 MIS18BP1
POLD1 RPGR PIGQ CCDC40 BCCIP TMX2 HOXA1 KCNE5 NPY2R DNAJB6 INPP5E PRDM16 G6PC2 PRRG2 CENPO NF2 DCUN1D4 TRIM52 GCA SLC14A2 FOXE3 CCDC25 LOC145678 ABCD4 HLA-DOA
H2AX OPA1 ZNF324B GABRA3 NLRP3 RENBP EIF4ENIF1 RBM48 MYOF ETNK2 STUB1 LOC100506935 HROB ZBTB3 SOX3 EIF3F SPP2 CRISP1 RPN1 ADRA1A OR12D2 KBTBD4 RGS13 ASCC2 OR2C1
MAP6D1 CELA2B IL33 ZC3H7A SNX4 PAEP H4C7 UBE2A PES1 POLA2 MTCL2 NOL8 TRAIP SERPINB10 NPHS1 ADAM7 SPAG5 CINP NUP54 SMARCA1 RASSF2 GMEB1 TIMM10 ZNF484 NRIP1
